Organism: Homo sapiens
Source: Harmonizome dataset LINCS L1000 CMAP Signatures of Differentially Expressed Genes for Small Molecules
Set type: small molecule perturbation
Association: gene-small molecule associations by differential expression of gene following small molecule perturbation
Measurement: gene expression by L1000 assay

Increased expression (12):
- DLK1 (delta like non-canonical Notch ligand 1)
- CPE (carboxypeptidase E)
- GATA3 (GATA binding protein 3)
- LYN (LYN proto-oncogene, Src family tyrosine kinase)
- LYZ (lysozyme)
- CRABP2 (cellular retinoic acid binding protein 2)
- TACSTD2 (tumor associated calcium signal transducer 2)
- MEIS2 (Meis homeobox 2)
- 1060P11.3
- DNAJA3 (DnaJ heat shock protein family (Hsp40) member A3)
- A2M (alpha-2-macroglobulin)
- CD44 (CD44 molecule (IN blood group))

Decreased expression (4):
- ASS1 (argininosuccinate synthase 1)
- TM4SF1 (transmembrane 4 L six family member 1)
- EIF5A (eukaryotic translation initiation factor 5A)
- S100A2 (S100 calcium binding protein A2)

Gene list: BRD-A90451247_KU-60019_A549_24_h_0.04_um
